Gene list: Decitabine_SW 1271
Species: Homo sapiens
Database: Harmonizome dataset Tahoe Therapeutics Tahoe 100M Perturbation Atlas
Description: Decitabine perturbation in SW 1271 cell line (Tahoe Therapeutics)
Set type: drug perturbation
Association: gene-drug perturbation associations by differential expression of gene following drug perturbation
Measurement: gene expression by RNA-seq

Increased expression (100):
LOC112694756, MYH9, EEF2, MSN, CEP250, HSP90AB1, HSP90B1, AHNAK, ERO1A, HSPA8, SPAG9, RPL3, PJA2, HILPDA, PDE4D, TUBB, FLNB, ENO1, FLNA, CALU, NSD2, SPTBN1, BBX, SLC2A3, MACF1,
ARRDC3, ANLN, MAP4K4, HSP90AA1, EIF4A1, CKAP5, TPI1, PLEC, YWHAQ, H1-4, HDLBP, NUMA1, SEC24A, ITGA2, HNRNPU, EIF4H, HIPK3, PICALM, TRA2A, TNIP1, CTNNA1, PALM2AKAP2, SEPTIN9, NONO, MIS18BP1,
ANKRD11, NEDD4L, PPP1R15A, ECPAS, GPRC5A, CLIC4, NKTR, RPL4, ACSL3, PTGES3, HNRNPA2B1, ATP2A2, IPO5, CD55, NSD1, SRP9, IGF2BP3, SMURF2, LDHA, PER1, ABL1, DYRK1A, MMAB, RAB6A, PPIA,
ALKBH5, YEATS2, FXR1, COPG1, GLRX, EEF1A1, EPB41L2, SEC23A, BIRC3, PARP8, MORF4L1, FOXO3, ATL3, MKI67, NGLY1, DIAPH3, RAD21, CRYBG3, APOLD1, CD59, KLF6, UBC, RAB8B, CCDC88A, RPS18

Decreased expression (100):
VIM, TMSB10, PTMA, DSCAM, GAPDH, ANXA2, SETX, PPFIA1, TPT1, S100A10, RPL35A, MBD5, NEDD4, N4BP2L2, RAI14, IGFBP3, RPLP1, RIGI, RPS8, LRRFIP1, RAB1A, NF1, SMYD3, HERC4, HMGA2,
SLC25A37, RPL37A, NCEH1, ASPH, PNRC1, SERPINE2, RPL31, IFIH1, TGFBR2, RPLP0, RORA, S100A9, B2M, RPL12, LGALS1, ARID4B, BASP1, RPL36, ZC3HAV1, GNAS, HLA-C, RDX, ACTG1, IGF1R, TAS2R14,
RPL30, ERC2, ZSWIM6, KTN1, ANKRD12, MT2A, RPS23, MTHFD1L, HM13, HMGB1, DHX34, RPL35, BTG1, BDP1, TTC3, NIPBL, CEP290, DPYD, CALM2, CEP350, NFKBIZ, POLR2A, CRIM1, RPL23, GOLGB1,
ITSN2, KRIT1, HNRNPC, CBL, EGR1, EGFR, SEMA4B, RPS29, ZFAND3, GPATCH2L, SH3KBP1, NALCN, BCKDHB, PRH1, KMT2A, VPS13A, EIF2S2, EIF1, PRSS23, NBEA, IFIT2, GCC2, FER, BICD1, FAM3C
